Organism: Homo sapiens
Source: Harmonizome dataset CMAP Signatures of Differentially Expressed Genes for Small Molecules
Set type: small molecule perturbation
Association: gene-small molecule associations by differential expression of gene following small molecule perturbation
Measurement: gene expression by microarray

Increased expression (100):
ACKR5 AMT ATP2A2 BGLAP BIN1 BMP1 C5AR2 CBL CBLB CDC42BPA CDKN2D CEP104 CHAC1 CHRM3 CHRNA3 CHST8 CLCF1 COL5A1 CRTC1 CRYGD CUL7 DCTN1 DDR1-DT DLGAP4 DMPK
DNAJB12 DOCK6 DOK1 DZIP3 EDNRA EHMT2 EMID1 FAM169A FAM174B FGF2 FGF6 FGL2 GEMIN8 GOLGA2 GP5 GPATCH3 GSPT1 HOXA10 HOXC10 HP IGHG1 IPO5 ITGB3 JAM3 KCNK10
LMAN1 LRCH1 LYPD1 MACF1 MAFB MERTK MLLT10 MOBP MRPL41 NFKBIL1 NOAZFP OVOL2 PLA2G6 POU2F2 RER1 RYR2 SCUBE3 SF1 SH3BGR SH3BP2 SIRPA SLC7A8 SNAPC4 SOX15 SRI
SSPN STARD8 STK17A TAF9B TH TMC7 TMOD1 TNFRSF25 TNFRSF4 TNXB TREX1 TRIM14 TTC38 UBXN6 VAMP1 WWP2 YIF1B ZDHHC11 ZMIZ2 ZNF324 ZNF419 ZNF446 ZNF506 ZNF516 ZW10

Decreased expression (100):
ACADS, ACADSB, ADGRE5, ALKBH4, ALOX12P2, ARSB, ASCC2, BCL9, BFSP1, BMP4, CAPN15, CCDC170, CCP110, CDC42EP1, CHKB, CHML, CHPF, CHST10, CIRSR, CLCN5, CLSTN1, CPPED1, CRYBG3, CTDP1, CYP1A1,
DOC2A, DYRK3, EFNA3, FADS2, FAM131A, FBXW7, FGD1, FKBP10, FKBP8, FLJ22184, FOXN2, FOXRED2, FSTL3, FURIN, GABRB2, GNG4, GRTP1, H2AC13, HOXC13, HSPA1L, INPP5J, IRF6, LIN7A, LINC00339, LRRC8E,
LZTFL1, LZTS3, MAGEF1, MAP3K20, MAST3, MFSD11, MRM1, OLFML2A, OR7E47P, PCSK7, PLA2G15, PLEKHB1, PLEKHG6, PLEKHM2, PLEKHO2, PNPLA6, POLH, PRELID3A, PRPH, PTPRE, RAB3IL1, RNF126P1, RNF2, RPH3AL, SEMA4A,
SGTA, SH2B3, SLC12A9, SLC26A2, SLC38A12, SMARCD3, SMPD2, SPRYD7, SRD5A3, SULT2B1, TBX19, TRAIP, TSPAN5, TSPYL2, TUT1, VEGFB, VWA1, WLS, XRCC3, ZNF205, ZNF271P, ZNF423, ZNF442, ZNF557, ZSCAN31

Gene list: phenazone-1489
